# 123-Trichloropropane-108 mg/kg in CMC-Rat-Heart-1d

Organism: Rattus norvegicus
Source: Enrichr library DrugMatrix
Set type: genes differentially expressed in rat or human cells and tissues after a compound
Resource: https://ntp.niehs.nih.gov/drugmatrix/

Up-regulated or higher (313):
Abcf2, Acaa2, Acadvl, Acat1, Adamtsl4, Adsl, Auh, Akap17a, Akap4, Akap8l, Akt1, Akt2, Aldh6a1, Anapc11, Ankmy2, Anp32a, Anpep, Apoo, Aqp7, Arl6ip5, Armc10, Atp1b1, Atp5f1a, Atp5f1c, Atp5f1d,
Atp5mc1, Atp5mc3, Atp5mf, Atp6v0b, Bag3, Banf1, Bri3, Capn15, Ccdc141, Ccnt2, Cct2, Cd74, Cdk11bl1, Chkb, Ciao2a, Cic, Cisd1, Clcn1, Clic2, Clpp, Clu, Coa5, Col4a5, Col6a3, Cox10,
Cox14, Cox17, Cox18, Cox6a2, Cox7b, Cox8b, Crat, Cryab, Cstb, Ctnnal1, Cxxc5, Cycs, Dapk1, Ddit4l, Dhrs11, Dlc1, Dusp2, Dusp7, Dyrk2, Eef1b2, Ehd4, Eif3a, Eif3g, Emc10, Esd,
Etfb, Fam111a, Fam162a, Fbxo9, Fhl2, Fitm2, Folr1, Fth1, Gabarap, Gatad2b, Gbe1, Glul, Gspt1, Gtf2h5, Guk1, Habp4, Hadhb, Hand1, Hcfc1r1, Hdac7, Hhatl, Hltf, Hmga2, Hmgn1, Hnrnpk,
Hnrnpm, Hopx, Hrc, Hspa5, Hspb7, Htra3, Hypk, Idh3a, Igfbp6, Ikzf5, Immt, Ints13, Iqsec2, Irf7, Itm2c, Kansl3, Kcnk3, Kcnt1, Kgd4, Klf9, Kmt2b, Kmt2c, Kmt5a, Kmt5c, Lamb1,
Lamtor2, Larp4b, Lcp1, Ldaf1, Ldb3, Lgals1, Lix1l, Lman1, Lmod2, LOC100910558, Lrp1, Lsm14a, Lynx1, Macrod1, Maf1, Mag, Map1a, Marchf6, Mcrip2, Med1, Mfge8, Mgat3, Mgp, Micos10, Mier1,
Mif, Mllt6, Morc3, Mrpl16, Mrpl3, Mrpl30, Mrpl53, Mrps16, Mrps28, Mrps35, Msrb1, Mtx2, Myadm, Myl3, Mylk3, Nap1l4, Ndufa3, Ndufa5, Ndufb5, Ndufb7, Ndufb8, Ndufs2, Ndufs6, Ndufv2, Nexn,
Nfib, Ngdn, Nisch, Nme2, Nnt, Nop10, Nr0b2, Nrbp2, Nrep, Nudt4, Obscn, Pabir1, Pacc1, Pacsin2, Pacsin3, Park7, Pcsk7, Pde4dip, Pdlim3, Pecr, Perp, Pfdn1, Pgk1, Pgm5, Phldb1,
Plbd1, Plbd2, Plec, Pln, Plpp7, Plxnb1, Pnpla2, Pofut2, Popdc2, Ppargc1a, Ppfibp1, Ppp1r18, Ppp1r3c, Ppp2cb, Prodh1, Prph, Psenen, Psma4, Psmb4, Psmd4, Ptp4a3, Ptpn11, Pts, Pxdn, Pxmp2,
Pyroxd2, Qki, Rab5if, Rai14, Rarres2, Rbbp6, Rbis, Rbpms, Rere, Rnasek, Rnf10, Rnps1, Rpl10, Rpl23, Rpl29, Rpl6, Rps11, Rps15, Rps17, Rpsa, Rtl8a, S100a1, Sars1, Schip1, Selenoh,
Selenow, Serf2, Sh3bgr, Slc38a2, Slc6a8, Sln, Snrpb, Son, Sorbs1, Sorbs2, Spink8, Spop, Sptbn1, Srgn, Srrm2, Srsf11, Srsf5, Ssr2, Stmp1, Tacr1, Tcf4, Tcp11l2, Tfrc, Tgoln2, Timm13,
Tln1, Tmcc2, Tmem134, Tmem147, Tmem256, Tmem38a, Tmem65, Tmod1, Tnfsf12, Tnni3, Tns1, Tomm22, Tpd52l1, Tpm1, Trim63, Trim72, Tsc22d4, Tsen34, Ttn, Txlnb, Txn1, Ubl3, Ubqln4, Ubxn6, Uqcc2,
Uqcrc2, Uqcrh, Usp5, Vdac2, Vdac3, Vegfa, Vps51, Wbp2, Wdr1, Ybx3, Zc3h15-ps3, Zfand6, Zfx

Down-regulated or lower (287):
Abhd8, Abi1, Abra, Acadm, Ackr3, Acox1, Acsl1, Acta1, Acta2, Adam15, Adora3, Adprhl1, Agl, Agrn, Ak3, Akr1b1, Alad, Alas1, Alas2, Alox15, Amfr, Ankrd13c, Anxa1, Anxa5, Ap1s2,
Ap2m1, Arid2, Asic3, Atp2b1, Atp5mc2, Atp5pb, Atp5po, Bckdhb, Bnip1, Bzw1, C1qbp, C20h6orf136, Calm2, Casq2, Cav1, Cavin1, Cavin2, Ccdc80, Ccn2, Ccn3, Ccng1, Cd1d1, Cd36, Cd48, Cdc42,
Chpt1, Cidea, Cisd3, Clns1a, Col4a1, Copb2, Cops9, Coq3, Coq7, Cox5a, Cr1l, Csrp1, Csrp3, Ctbp1, Cxcl9, Dcn, Dek, Dennd2b, Depp1, Derl1, Dlat, Dnajc15, Dram2, Dsp, Dstn,
Dusp3, Dusp8, Dynll1, Echs1, Edf1, Eef1g, Egln1, Egln3, Ehd2, Eif4a1, Eln, Enpep, Esam, Etf1, Fam120a, Fbln5, Fech, Fgl2, Fh, Fkbp1a, Flna, Gadd45a, Gask1b, Gclm, Gda,
Get4, Gfm1, Ghdc, Gipc2, Gnb1, Gpc1, Gpx3, Grn, Grpel1, Gsta2, Gstp1, Gyg1, Hadh, Hibadh, Hprt1, Hspa8, Ibsp, Icam2, Ifngr1, Igfbp5, Il2rg, Irf2bpl, Isca1, Itpa, Ivns1abp,
Jam2, Jtb, Katnbl1, Kdelr2, Lamp1, Lamtor1, Ldha, Ldhal1, Ldhb, Lmcd1, LOC100910973, LOC690109, Lrpprc, Ltap1, Ltbp4, Lypla2, Map4k2, Mdh1, Mdh2, Med25, Mfn2, Mlycd, Mmp14, Mmp2, Mmrn2,
Mpst, Mrfap1, Mrpl11, Mrpl17, Mrpl28, Mrpl42, Mrps5, Mtarc2, Mtus1, Mxd4, Mybpc3, Myh11, Ncaph2, Ndfip1, Ndufa10l1, Nedd8, Nek7, Nit2, Nlgn2, Npm1, Nsa2, Ogt, Opa1, Os9, Osbpl9,
Ostf1, P4hb, Papolb, Parl, Pcbp1, Pcolce, Pcsk6, Pdia3, Pdlim1, Penk, Pfkm, Pgam1, Pgap6, Phlda1, Pitpnb, Pklr, Pkp2, Plaa, Plin3, Plpp3, Pmp22, Pmpca, Pnrc2, Pole4, Polr2g,
Postn, Ppif, Ppm1b, Ppp1cb, Ppp1cc, Ppp2ca, Ppp2r1b, Ppp3ca, Prdx1, Prdx2, Prepl, Psma6, Psmc1, Psmc5, Purb, Rab11a, Rab12, Rack1, Raly, RGD1561181, RGD1564906, Rheb, Rnpep, Rpl12, Rps19,
Rps3a, Rps6, Rps8, Rrad, Rraga, Scn1b, Scp2, Sec31a, Selenop, Serpini2, Sert1, Shmt2, Slain2, Slc25a20, Slc25a3, Slc25a4, Slc2a4, Smad5, Smarcc1, Smim7, Snn, Snrpel1, Snx3, Sod1, Sox18,
Sparc, Sparcl1, Src, Sub1, Tagln, Tceal9, Timm23, Tle5, Tln2, Tmem14c, Tmem222, Tmem50a, Tmem82, Tnfrsf12a, Tnni3k, Tob2, Tpm2, Tpm4, Tppp3, Tpt1, Trappc6a, Tsc22d1, Tspan12, Tspan3, Tuba1b,
Tubb5, Txndc12, Txnip, Ube2b, Ucp2, Urod, Usp3, Vegfb, Vim, Vps25, Xpo7, Ybx1
